Organism: Homo sapiens
Source: Harmonizome dataset Carcinogenome Chemical Perturbation Carcinogenicity Signatures
Set type: small molecule perturbation
Association: gene-small molecule perturbation associations by differential expression of gene following small molecule perturbation
Measurement: gene expression by L1000 assay

Increased expression (26):
ADGRE5 CYCS AMDHD2 GPER1 CHMP6 CDPF1 DENND2D ADAM10 ST3GAL5 RAB21 SMARCD2 INPP4B DIPK1A TSPAN6 LCN2 NR1H2 DYRK3 TIMM22 LPAR2 NOTCH1 PAF1 KCNK1 FBP1 RRS1 UFM1
NUDT9

Decreased expression (32):
TRIB3, OXA1L, CCNB2, HACD3, KDM3A, HMGCS1, FAIM, GOLT1B, LDHD, HERPUD1, IARS2, CNDP2, MAP4K4, SLC35F2, ZNF586, TLR4, LSM5, PKIG, SLC7A5, TARBP1, TMCO1, DHRS7, ACAA1, CHMP4B, PECR,
VAT1, PIGH, TUBB6, RAI14, PCDHB16, NT5DC2, CCNC

Gene list: CRCGN009_HEPG2_24H:B19
tolbutamide 39.8 um perturbation at 24 h in HEPG2 (Carcinogenome)
